Set: BRD-A32595718_-666_A375_6.0_h_10.0_um
Species: Homo sapiens
Database: Harmonizome dataset LINCS L1000 CMAP Signatures of Differentially Expressed Genes for Small Molecules
Set type: small molecule perturbation
Association: gene-small molecule associations by differential expression of gene following small molecule perturbation
Measurement: gene expression by L1000 assay

Increased expression (8):
- 1060P11.3
- CHI3L1 (chitinase 3 like 1)
- CTBP2 (C-terminal binding protein 2)
- HBB (hemoglobin subunit beta)
- HSPA1A (heat shock protein family A (Hsp70) member 1A)
- IGFBP7 (insulin like growth factor binding protein 7)
- PHLDA1 (pleckstrin homology like domain family A member 1)
- SLC35F2 (solute carrier family 35 member F2)

Decreased expression (1):
CCND1
